Organism: Rattus norvegicus
Source: Enrichr library DrugMatrix
Set type: genes differentially expressed in rat or human cells and tissues after a compound
Resource: https://ntp.niehs.nih.gov/drugmatrix/

Up-regulated or higher (387):
Gsta2, Itgb1, Acss2, Gstm1, Gldc, Vdac3, Tmed10, Slc7a12, Rpl29, Egln1, Git1, Nat8f3, Echs1, Cd63, Suclg1, Iah1, Anapc2, Ipmk, Mgst1, Ccn2, Gatm, C1h9orf85, Snx3, Coa5, Ggh,
Adss2, Ndufs7, Cltc, Ldha, Mtmr6, Acox1, Rtl8a, Cdk11bl1, Fkbp5, Ndel1, Rheb, G0s2, Mag, Ppfia4, Mast4, Ezr, Csrp1, Sod2, Slc22a5, Tacr1, Rfk, Slc19a1, Ephx1, Agrn, Tpm4,
Timm17a, Tmed2, Pttg1ip, Snw1, Klf15, Zfp469, Eci3, Kdelr1, Ube2z, Trim28, Slc3a2, Comt, Stx7, Ddx27, Erp29, Stard7, Ybx3, Mgp, Adora3, Cfl1, Klk1b3, Smad4, Tmem176a, Chd1l, Fbp1,
Shb, Atp5mc2, Aqp4, Slc25a10, Aifm1, Gk, Nedd4, Sf3b2, Spp2, Hspa5, Bex3, Dstn, Anp32a, Atp5po, Kctd6, Hmgn1, Chpt1, Pawr, Sod1, Atp5pb, Agxt2, Pgrmc1, Gstt3, Galm, Abtb2,
Prdx2, Clp1, Ccdc47, Minpp1, Psenen, Stradb, Kiaa1191, Sgta, S100b, Mrps5, Uso1, Pecr, Gnb1, Crtap, Fh, Zfp638, Akr1b1, Tmlhe, Eif4g2, Gucy1b2, Cpt1a, Tns1, Umod, Aadat, Srsf5,
Acyp1, Canx, Vdac2, Bri3, Glmp, Kctd9, Dusp2, Sap30bp, Usp2, Rin2, Araf, Fbxw5, Smad5, Tsc22d1, Fam120a, Slc3a1, Fmo1, Cux1-ps1, Atp1b3, Atp6v1c1, Glul, Prkd3, Ctsc, Cltrn, Osgin1,
Pyroxd2, Hnrnpf, Odc1, Pgk1, Cdo1, Tceal9, RGD1564906, Ppp2cb, Rhcg, Fhl1, Tmbim6, Dsp, Gdi2, Zfand6, Pnp, Tmem50b, Popdc2, Cndp1, Dusp3, Cotl1, Ubqln1, Idh3g, Rad23b, Kcna2, Npm1,
Ndrg1, Ppp1cc, Pnpla2, Ndufa3, Tpt1, Cox18, Anp32e, Eef1g, Cth, Rhoa, Tollip, Clta, Hibadh, Ak4, Slc22a12, Cyp1a1, Sptbn1, Pgam1, Cyp4a8, Kansl2, Abhd14b, Cryab, Cxcl12, Copg1, Dynll1,
Atad1, Gabarap, Fbxw11, Trappc6a, Ppp2ca, Cyp2e1, LOC685548, Rrp7a, Rnf10, Ldhal1, Arid2, Folr1, Lrp2, Pabir1, Rnpep, Sdcbp, Psmd2, Rps8, C1qc, Copa, Slc6a18, Ppp3r1, Ppm1b, C1qbp, Tcp1,
Etnk1, Akr7a3, Rhog, Rbm8a, Lamp1, Nptxr, Acta2, Stat3, LOC120102456, Wdr83os, Itm2c, Adra1b, Hnrnpa1, Gstp1, Jagn1, Spp1, Pah, Ciapin1, Ap2m1, Hadhb, Tgm2, Calm3, Cdv3l1, Ldhb, Aspg,
Clic4, Sec11a, Ptgds, Prdx1, Rere, Lrpap1, Ppp1cb, Ceacam9, Cldn7, Lzts2, Ddx6, Rmnd5a, Btbd2, Vamp2, Rab11b, Gclm, Plekhb2, Hnmt, Wdr1, Tln2, P4hb, Zc3h15-ps3, Serp1, Hk1, Tsc22d3,
Hnrnpm, Ctsd, Supt16h, Lamtor1, Fth1, Rap1gap, RT1-Da, Fah, Atp5mc3, Ctdsp1, Sec31a, Taldo1, Mgat3, Dmgdh, Sypl1, Pdk2, Septin4, Mdh2, Nherf1, Vps51, Cisd1, Dusp7, Gpha2, Rack1, Slc25a3,
Psmc1, C17h6orf62-ps1, Plau, Pck1, Myh9, Pts, Bzw1, Ctbp1, Baat, Cdc42, Herpud1, Cox5a, Dst, Gpx3, Dhtkd1, Cd74, Ewsr1, Perp, Sdhd, Lgals3bp, Rbpms2, Dpp4, Anxa5, Ptpn11, Chdh,
Hsbp1, Pacsin2, Sumo3, Gclc, Micos10, Cycs, Ivns1abp, Slc25a33, Bgn, Fmo3, Calb1, Slc27a2, Nudt4, Hspa2, Degs1, Emc3, Rab6a, Ndufb10, Ak3, Atp5f1d, Pcbp1, UGT1A6, Sert1, Thada, Slco1a1,
Egf, Nnt, Ces1c, Mrfap1, Grn, Inpp5b, Ppp2r1b, Slc38a2, Hnrnpk, Rraga, Dek, Klf9, Rnps1, Selenop, Smpd1, Jade1, Atp6ap2, Cuta, Tmem252, Slc25a30, RGD1561181, Nit1, Atp1b1, Dio1, Txnip,
Eps8, Ppp1r1b, Apoe, Bkgd, Sult1c2a, Ndfip1, Rps3a, Ctss, Crym, Pgap6, Tmed9, Lypla2

Down-regulated or lower (213):
Acaa2 Acadl Acadvl Acat1 Acp2 Acsl4 Acsm2 Acy1 Auh Ahcy Alcam Ankrd10 Ankrd13c Anxa1 Atp2b1 Atp5mc1 Atp6v0b Atrnl1 B3galnt1 Babam2 Bckdhb Bnip3l Bola1 Bsg C18h18orf32
Calml4 Cavin2 Ccdc17 Cdc50a Chchd3 Churc1 Cmbl Commd6 Cops4 Cox14 Cox7a2l Cox7b Cryz Cstb Ctsf Ctsh Cxxc5 Dcxr Ddc Decr1 Defb1 Diaph1 Dnajc15 Dnpep Dpp7
Dram2 Dus1l Echdc2 Eif2s1 Eif5 Epcam Erlin1 Espn Ethe1 Fahd2a Fbln5 Fbxo9 Flna Fmc1 Fuom Fxyd2 Glyatl2 Gpx8 Grhpr Grpel1 Gsta3 Gtf2b H1f0 Haao Hadh
Hao2 Hddc2 Hexa HIST1H4B Hprt1 Hspa8 Hspe1 Ibsp Igfbp5 Kgd4 Khk Kifc1 Krt7 L3hypdh Lamtor2 Laptm4b Lias LOC302085 LOC690109 Macrod1 Map4k3 Marcks Mfn2 Mgmt Mpc1
Mrpl16 Mrpl28 Mrpl32 Mrpl43 Mrpl9 Mrps23 Mrps25 Mrps33 Msrb1 Mxd4 Naxd Ndufa10l1 Ndufa5 Ndufb5 Ndufb8 Ndufv2 Nit2 Nlgn2 Nme2 Nrep Pacc1 Park7 Pbld1 Pdcd6ip Pfdn1
Pfdn5 Pmpca Pold4 Prodh2 Prph Psma4 Psma5 Psmb3 Psmb7 Psmc2 Psph PTHR1 Rab29 Ran Rarres2 Rbis Rbp1 RGD1563521 RGD1565157 Rhoc Rmi1 Rnaset2 Rnls Rpl10 Rpl12
Rpl23 Rpl32 Rpl35a Rpl39 Rpl6 Rpp14 Rps10 Rps11 Rps15 Rps17 Rps19 Rps20 Rps6 Rpsa S100a13 S100a16 Samm50 Sar1b Sars1 Scnm1 Scoc Selenof Selenoh Selenow Slc22a1
Son Sparc Stn1 Stt3b Sult1a1 Tagln Tagln2 Tbca Tff3 Tgoln2 Timm10 Timm13 Timm8a1 Tmed7 Tmem14c Tmem223 Tmem256 Tnc Tpm2 Tspan3 Ttc1 Tubb4b Txn1 Tyrobp Uap1l1
Uba2 Ube2e2 Ubl3 Ubxn6 Uqcc2 Use1 Vegfa Vim Washc3 Wfdc2 Yipf1 Zdhhc16 Zfp36l1

Gene list: Ofloxacin-3000 mg/kg in Water-Rat-Kidney-1d
